Set: Eicosadienoic-Acid
Species: Homo sapiens
Database: Enrichr library LINCS L1000 Chem Pert Consensus Sigs
Set type: genes differentially expressed after treatment with a drug or compound
Resource: https://maayanlab.cloud/sigcom-lincs/#/Download

Up-regulated or higher (244):
ATP5F1E, LAGE3, TOMM70, SLC5A6, RUNX1, MCUR1, CD248, TM2D3, LY6E, LCP2, CFB, OXA1L, ANPEP, ISLR, BAG2, RGS4, EGFL6, GAS1, UBL4A, IFI6, MTUS1, MGP, MRPS16, ALDH1A3, ATP1A2,
PRKD3, PTGS2, CHODL, SLCO2B1, CASQ2, LZTS1, CDKN2C, THBS2, EGR2, SLIT3, ELN, GAS7, NUP85, PSMA7, OLFML3, ZNF146, ARHGEF6, IFIT5, SCRG1, PHLDA1, ERLIN1, TNC, VGLL3, PDE4DIP, IL13RA2,
NPY1R, GRK5, F13A1, MEIS2, ABCA8, S100B, OXTR, PFKFB3, PLIN2, DAPK1, NBAS, PCOLCE2, GLS, FRMD4B, SAMSN1, THBS1, ADARB1, RTN2, SIRT3, ACTA2, MRC2, SLC43A3, CFI, CDH2, ISG15,
HEG1, SOX10, HAND1, BLM, CHI3L2, ARMCX3, NFASC, NES, LCP1, SLC26A2, TRIM9, RAB33A, SYNM, AP2A2, PGGHG, IGF1, SRPX, LDHA, LBR, MAMLD1, RBMS1, LMO3, TUBB2B, MRPS30, LPL,
METTL5, GABRP, BAZ1A, PMP22, HMGCS1, RGL1, CP, LGALS3BP, PRKAR1A, ANGPT1, SOBP, JPT1, VTCN1, PPA1, LMOD1, ALDH1A2, TIMM9, MCOLN1, PPBP, POSTN, EFHD1, DNAJA3, NGRN, LRP1, STAB1,
ADH1B, MAOB, IGFBP6, PROM1, EPHA3, TENT5A, VPS28, ZFHX4, NPR2, GNAS, PENK, HSPB7, F8, FN1, IFI44, OAS1, MPDZ, SERPING1, LDLRAD4, MAGEA6, ACTG2, DKC1, MYH11, MXRA5, DMBT1,
ANK2, MAGEA3, ADK, CRYAB, PTPN13, CDO1, CIB1, BMPR1A, ANP32E, MYBPC1, OAT, PCDH9, DKK1, CIDEC, MTERF3, PDGFC, SKP2, MYL1, RELN, CBX1, MAB21L1, HEY1, STAC, JMJD6, LAMB1,
BATF3, ADH5, ZBTB18, BST2, GABRE, SASH3, MFAP4, IL17RB, ARHGEF40, FBLN5, PDZRN3, FERMT2, EFEMP1, RFTN1, HES1, ALOX5AP, JAM2, NRN1, ADIPOQ, IFIT1, MOXD1, PLCG1, AQP1, LIMCH1, PELO,
RSAD2, CXCL14, NUDCD3, SERPINA3, CCNA2, SIGLEC1, SCD5, PLIN1, DLC1, CCL18, RETSAT, LIF, LYVE1, PTGIS, LYPLA1, AKAP12, HOXA10, SCN3A, SORBS1, MEIS1, CYP1B1, RHOBTB3, LRRN3, MX2, STK39,
IGSF3, IFI44L, PCOLCE, AOC3, G0S2, MIA, RAMP1, WSB1, SLN, PSMB8, IGFBP5, DDR2, CDK6, MX1, LPAR1, GLUL, NPY, MAP1A, VSIG4

Down-regulated or lower (248):
ACAT2, ACSM3, ADA2, ADAM28, ADAMDEC1, ADIRF, AHNAK2, AKR1B10, ALDH1A1, ALDH2, ANKEF1, AOC1, AP1M2, AREG, ARG1, ARG2, ATP11B, ATP6V1D, AXL, BANK1, BASP1, BCAS1, BHLHE41, BIK, BLNK,
BPGM, BTG2, CA2, CACNA2D3, CAMP, CAPG, CD177, CD40, CD9, CDKN1A, CDS1, CLCA2, CLCN3, CLDN1, CLEC11A, CLGN, CNOT4, COG2, COPS7A, COXFA4L2, CPA3, CPE, CSGALNACT1, CST3, CSTA,
CTBP2, CXADR, CXCL9, CYB5A, CYBA, CYBB, DCAF10, DHCR24, DNAJB6, DRC8, DSG2, EIF5A, ELANE, F2RL1, FA2H, FAAH, FAIM, FAM13A, FECH, FGFR3, FIS1, FKBP14, FZD5, GAS6, GCA,
GCLC, GLTP, GPATCH8, GPX1, GPX2, GRAMD1C, GRB14, GREM1, GSTA1, GULP1, GZMK, HAL, HECA, HMGCS2, HMGN5, HOOK1, HSPA4L, IFRD2, IL18, IL20RA, IMPACT, IRF6, ITM2C, JUP, KIAA0930,
KLK6, KRT13, KRT16, KRT6A, KRT6B, KRT8, KYNU, L1TD1, LCN2, LEFTY1, LIMK2, LITAF, LRIG1, LTA4H, LTBR, LXN, LYPD3, LYZ, MAP3K5, MAP7, MARCKSL1, MFSD1, MLF2, MMP10, MNDA,
MS4A3, MSLN, MYCL, MYO1D, MYO5C, NANOG, NAP1L2, NBL1, NDRG1, NEBL, NECAP1, NEFH, NFE2L3, NLRP2, NPC2, NPTX2, NR3C2, NR4A2, NTS, NUPR1, NVL, OPN3, P3H2, PACSIN3, PAK1,
PAN2, PAWR, PEG3, PERP, PHB2, PI3, PIK3CD, PKP2, PLBD1, PLEK2, PODXL, POF1B, PRKACB, PRPF4, PRTN3, PSCA, PSPH, PTPRD, PTS, PUF60, PYCARD, QPCT, RAB13, RAB3B, RAP1GAP2,
RAPGEF4, RBM47, RDH11, RGS5, RHCG, RNASET2, RNF167, ROBO1, RORA, RTN1, S100A12, S100A8, S100A9, S100P, SCNN1A, SEMA3B, SERINC5, SERPINA1, SERPINB9, SERPINE2, SERPINI1, SH3BGRL, SH3BP4, SHTN1, SIK1,
SLAMF7, SLC38A1, SLC38A2, SLC6A8, SLC7A11, SLC9D1, SORL1, SPAG1, SPATA7, SPINK5, SPINT1, SPINT2, SPRR1A, SPRR2B, SREK1IP1, STAR, STEAP1, SULT1C2, SYNGR3, TBC1D9, TCN1, TFF1, TFF3, TGFA, TGFBR2,
THBD, TIGAR, TLR3, TMEM45A, TOX3, TPSAB1, TRIM16, TRIM29, TSPAN12, TSPO, TTC12, TTC39A, TUFT1, TXNDC9, USP6NL, USP7, VAMP1, VAMP8, VCAM1, VSNL1, WASHC4, ZNF226, ZNF91
